Organism: Homo sapiens
Source: ChEA3 benchmark signatures
Content: genes that go down after a single transcription factor is knocked out, knocked down or overexpressed (GEO study)

Genes (368):
ABCB10, ABRACL, ACADM, ACAT2, ACLY, ADSL, AEBP1, ALDH1A2, ALDH9A1, ALYREF, AMZ2, ANAPC13, ANXA1, ANXA2, ANXA2P2, ARHGDIB, ARHGEF3, ARHGEF6, ARL4C, ARPC2, ARPC3, ARPC5, ATP5F1D, ATP5ME, ATP5MF,
ATP5MK, ATP5PB, ATP6V1E1, AZIN1, BCAS2, BEX1, BIN2, BNIP2, BNIP3L, BOLA2, BOLA3, C1D, CALR, CAP1, CAPG, CBX1, CBX3, CCDC167, CCDC47, CCNC, CD1A, CD1C, CD1E, CD247, CD3D,
CD47, CD53, CD82, CDC123, CDKN1B, CELF2, CENPU, CENPW, CETN3, CHCHD2, CHI3L2, CHMP4A, CHSY1, CKLF, CLIC1, CLNS1A, CLPTM1L, CMPK2, CNBP, CORO1A, COTL1, CS, CTSG, DCK, DDIT4,
DDX1, DDX39A, DNAJA1, DNAJB1, DROSHA, EBNA1BP2, EBPL, EDEM1, EFEMP1, EIF2B1, EIF3I, ELMO1, EMB, EMC6, EMG1, ENO1, ENOPH1, ERH, ETS1, EVL, FAM117A, FASTKD3, FDPS, FERMT3, FTSJ3,
GATA3, GCSHP5, GET1, GIMAP2, GIMAP4, GIMAP5, GIMAP6, GIMAP7, GINS1, GLOD4, GLRX, GLUL, GLYR1, GMCL1, GMFB, GMFG, GNA15, GNL3, GPI, GPN3, GPX1, GRAMD4, GRK3, GYPC, GZMA,
HACD3, HAT1, HDDC2, HIGD1A, HMGB1, HMGCR, HNRNPAB, HPRT1, HSP90AA1, HSP90AB1, HSP90B1, HSPA5, HSPA8, HTATSF1, HYOU1, ICAM2, IDH2, IDI1, IFI16, IFITM2, IGLL1, IGLL3P, IMPA1, INSIG1, IQGAP2,
IRX3, ISG15, ITGA4, ITGAE, ITM2A, ITM2B, JPT1, KARS1, KCNH2, KIAA1191, KPNA2, LAP3, LAPTM5, LDHB, LEF1, LIG4, LPXN, LRR1, LSM4, LSM5, LYAR, LYPLA1, MAGOH, MANF, MARCKSL1,
MCM2, MEA1, MIF, MIX23, MLEC, MLLT11, MMADHC, MMGT1, MOB1B, MOB4, MORF4, MORF4L1, MORF4L2, MRPL16, MRPL17, MRPL18, MRPL3, MRPL36, MRPL42, MRPL51, MRPS18B, MRPS21, MRPS33, MRPS6, MSMO1,
MSN, MT-CO2, MTF2, MYB, NAE1, NARS1, NAXE, NCAPD3, NCBP2, NDFIP1, NDUFAF3, NDUFB1, NDUFB3, NEK7, NETO2, NIPSNAP2, NKD2, NKX3-1, NLRC3, NOL7, NOP10, NRAS, NTPCR, NUCB2, NUCLEOLIN,
NUDC, NUDT5, OSBPL9, OST4, OSTC, OSTF1, P2RY8, PAICS, PALM2AKAP2, PANK3, PBK, PDCD10, PDLIM1, PGAM1, PGK1, PGRMC1, PHB1, PHF5A, PIM3, PLAC8, PLEKHA1, PMPCB, POLR2J, POTEKP, PPIB,
PPP1CC, PPP1R18, PRDX1, PRKAR1A, PRKCH, PRPF38A, PRR13, PSMA1, PSMB10, PSMB3, PSMD13, PSMD2, PSMD4, PTGES3, PTPRCAP, PTTG1IP, PUDP, PVRIG, PXYLP1, RACGAP1, RBM48, RCBTB2, RESF1, RFK, RFLNB,
RGPD6, RGS19, RHOG, RHOU, RNF149, RPL26L1, RPL36AL, RPL39L, SAR1A, SATB1, SDCBP, SDF2L1, SEC61G, SECISBP2, SEH1L, SELENOF, SELL, SERINC5, SET, SETP4, SF3B1, SFXN1, SH2D1A, SHISA2, SIX6,
SLC39A10, SLX1A, SLX1B, SMCO4, SMG1P5, SNRPD3, SOD1, SOX4, SPCS1, SPCS3, SPIN1, SPINK2, SRPK1, SRPRA, SSR1, STAU1, STRBP, STT3B, SUB1, SUMO3, SURF4, TAL1, TBC1D4, TCP1, TDG,
TENT5C, TIMM10, TIMMDC1, TM7SF3, TMED3, TMEM123, TMEM14A, TMEM167A, TMEM230, TMEM258, TMEM263, TMSB4X, TNFAIP8, TOMM6, TOP1, TOX, TRBC1, TRIAP1, TSPAN7, TUBA1A, TUBA1B, TUBA1C, TUBB, TUBB3, TUBB4B,
TXNRD1, UBE2E2, UBL5, UBP1, UCHL3, UCHL5, UCK2, UCP2, UHRF1, VDAC1, WDR12, WDR54, XBP1, YME1L1, YWHAZ, ZDHHC20, ZNF146, ZNG1A

Experiment: STAT1 KD HUMAN GSE44652 CREEDSID GENE 186 DOWN
